Organism: Rattus norvegicus
Source: Enrichr library DrugMatrix
Set type: genes differentially expressed in rat or human cells and tissues after a compound
Resource: https://ntp.niehs.nih.gov/drugmatrix/

Up-regulated or higher (300):
Acsl4 Acyp1 Adora3 Alox15 Alpk3 Amfr Anapc5 Ankrd10 Ankrd13c Anxa1 Ap1s2 Apoa1 Arf4 Arhgap45 Arhgdib Arl8b Arrb2 Asic3 Asxl1 Atp6ap2 Atp6v1a B3GNT1 Baat Banf1 Bcap31
Bkgd Bnip3l Bpgm Bri3 Btbd1 Btf3 C17h6orf62-ps1 C1h9orf40 C1qbp C2 Ca2 Calm2 Capn15 Carhsp1 Ccl6 Ccna2 Ccng1 Ccz1 Cd1d1 Cd36 Cd44 Cd74 Cdc50a Cdca4 Cdkn2c
Cdv3l1 Ceacam1 Cebpd Cert1 Cfl1 Chst12 Cib1 Clcn1 Clpx Clta Cnot7 Copb2 Cotl1 Coxfa4l3 Cpne3 Cr1l Cul3 Cxxc5 Dapk1 Ddx21 Ddx42 Dennd5a Dnaja2 Dnajc8 Dock8
Dohh Dstn Dusp2 Dusp7 Dync1i2 Dynll1 Eef1g Eif3h Elovl1 Emb Etnk1 Faap24 Fam117a Fam193b Fam98c Farsb Fbxl5 Fcmr Fcnb Fech Fem1b Fgl2 Fmnl3 Fth1 Fundc1
Gbe1 Gdi2 Ggh Ghdc Glod4 Glod5 Glul Gmfg Gpnmb Gpsm3 Gripap1 Gsr Gsta2 Hmbs Hmga2 Hnrnpk Hnrnpm Hp Hrg Hypk Ibsp Id2 Ilk Impact Inhbe
Itgb2 Itpa Ivns1abp Jchain Kcna2 Kcnmb1 Kdelr2 Klf6 Krcc1 Ldhal1 Lig4 LOC685548 Lrba Lrrfip1 Ltap1 Luc7l2 Lyl1 Lyz2 Macroh2a1 Maf Marcks Med1 Memo1 Mgat3 Mier1
Mki67 Mknk1 Mmp2 Morc3 Mrps5 Msl1 Msl2 Mtmr2 Mtpn Mtrf1l Myadm Ndufb7 Nfe2 Nipsnap3a Nlgn2 Nme2 Nomo1 Npc2 Nptxr Osbpl9 Ostf1 Pabir1 Pacc1 Papola Pcbp1
Pdlim1 Pecr Pgam1 Pklr Plbd1 Pld2 Pnrc2 Pon2 Popdc2 Ppp4r3a Prkd2 Prpf39 Prph Prps1 Prr13 Psenen Psma6 Ptcd3 Ptpn11 Ptpn6 Ptprc Pts Qki Rab5if Rab6a
Racgap1 Ranbp9 Rbis Rbm17 Rbm25 Rbm3 Rbm39 Rfc1 Rheb Rhog Rilpl2 Rnasek Rnaset2 Rnf10 Rnf130 Rpl35a Rpl6 Rpp14 Rps11 Rps20 Rps7-ps20 Rps8 Rrm1 Rrp7a Rsl1d1
S100a9 Scn4a Sdcbp Sec11a Selenof Selenoh Serpini2 Sert1 Sf3b3 Sh2d3c Skap2 Slc40a1 Slc7a9 Smad2 Smad5 Smap2 Smim14 Smpd1 Snrpel1 Snx3 Snx5 Son Spcs3 Srgn Ssx2ip
Stard7 Stk38 Stradb Stt3b Sub1 Sypl1 Syvn1 Tacr1 Tagln2 Taldo1 Tgfbr1 Tgoln2 Thada Thrap3 Timm8a1 Tmcc2 Tmed10 Tmed7 Tmed9 Tmem263 Tmem86a Tmod3 Tnf Tnfsf13 Topbp1
Tpm4 Tpt1 Tsc22d4 Tspan3 Ttc13 Ttyh3 Txn1 Txnip Tyrobp Uba2 Ubl3 Ubr7 Uqcrh Usp33 Vamp2 Vdac3 Vps51 Vwf Wdr1 Wdr13 Ybx3 Zc3h15-ps3 Zfc3h1 Zfp638 Zfx

Down-regulated or lower (300):
Abcb10, Abcb6, Abtb1, Actl6a, Aif1, Akr1a1, Akt2, Alad, Alas2, Alox5ap, Anapc11, Anapc15, Anapc2, Ankrd13a, Anp32e, Ap2m1, ARD1, Arf5, Arhgef12, Arl4a, Arpc1a, Asns, Atg101, Atp5f1d, Atp5mc1,
Babam1, Bag6, Bap1, Bcas2, Bloc1s2, Bola3, Brpf1, Bsg, Bysl, Calm3, Cbx5, Ccdc12, Ccdc47, Ccne1, Ccni, Cd63, Cdkn3, Cenatac, Chd4, Ciao2a, Cmss1, Cmtm7, Cndp1, Cnot8, Cnot9,
Cnppd1, Cops6, Cops9, Copz1, Cox17, Cox5a, Crebbp, Creg1, Csde1, Csrp1, Ctbp1, Cxcl12, Dazap1, Dctpp1, Ddx1, Ddx39a, Dek, Dnajc3, Dnajc9, Dot1l, Dpp7, Dus1l, Eif2s1, Eif3g, Eif4a1,
Eif4e2, Eif5, Emc3, Emc6, Ezh1, Fam111a, Fam120a, Fam89b, Fancd2, Fbl, Fcna, Fen1, Furin, Gadd45a, Gar1, Gars1, Gata1, Gda, Gpsm2, Gstp1, Gtpbp2, Guk1, Gypc, H1f0, H2az2,
Hal, Hcfc1r1, Hck, Hdac1, Hdgfl2, Hemgn, Hipk1, Hk1, Hmgb2, Hnrnpa1, Hspa5, Hspa8, Idh3g, Ifrd2, Il16, Ints13, Isca1, Kat2b, Kat5, Kcnn4, Kdelr1, Kel, Khk, Kifc1, Pnp,
Kmt5a, Kntc1, Lamp1, Larp4b, Lcn2, Ldha, Lgals3bp, Lig1, Limd2, LOC366772, LOC682398, Lrwd1, Lsm14a, Lsm8, Lyar, Maf1, Maml3, Manbal, Map4k3, Mat2b, Mbd3, Mcm4, Mepce, Mgst1, Mif,
Minpp1, Mmp9, Mpp1, Mpst, Mrfap1, Mrpl28, Mrps25, Mrps35, Msrb1, Mvk, Mxd3, Mybl2, Myh9, Nap1l1, Ncaph2, Ndufa5, Ndufaf8, Ndufb8, Ndufs7, Nedd4l, Nipsnap1, Nmnat3, Nop53, Npm1, Nsun2,
Nup210, Orm1, Paxx, Pcna, Pgap6, Pgk1, Phospho1, Pkib, Plac8, Pmvk, Polr2c, Pom121, Ppa1, Ppie, Ppp1ca, Ppp1cc, Ppp1r9b, Prc1, Prdx1, Prdx2, Prf1, Prg2, Prkd3, Prpsap2, Prr14,
Psma1, Psmb10, Psmb3, Psmb7, Psmc4, Psmc5, Psmd13, Psmd2, Psme4, Ptp4a3, Ptpa, Ptpn18, Puf60, Rapsn, Rasa3, Rbbp7, Rbm8a, Rec114, Rexo2, Rfc2, Rfc3, Rfx7, Rmnd5a, Rnpep, Rpl10,
Rpl10a, Rpl12, Rpl23, Rpl39, Rps10, Rps15, Rps17, Rps3a, Rps6, Rsad2, S100a4, Sae1, Samm50, Sdf2l1, Sdhb, Selenop, Sephs1, Septin2, Serp1, Sfpq, Sft2d1, Sike1, Slc25a3, Slc7a7, Slpi,
Smc1a, Sparc, Spc24, Srd5a3, Srp68, Srsf11, Srsf5, St3gal5, Stmn1, Stmp1, Tarbp2, Tbca, Tcp1, Timm17b, Tln1, Tln2, Tmem134, Tmem14c, Tmem222, Tmem256, Tmpo, Tnpo3, Tollip, Tor1aip1, Tpcn1,
Trak2, Trim28, Triobp, Trir, Tspan8, Tuba1b, Tubb4b, Tubb5, Ube2b, Ubl4a, Ubqln1, Ubqln4, Ucp2, Use1, Usf2, Usp7, Vdac2, Vim, Wdr83os, Wipf1, Xpo7, Ybx1, Ythdf1, Ywhah, Zfp469

Gene list: Cisplatin-2 mg/kg in Saline-Rat-Bone marrow-1d
